Organism: Homo sapiens
Source: CM4AI KOLF21J CRISPRi Gene Perturbation Atlas, Harmonizome

Up-regulated genes (255):
ABRAXAS1, ACADL, ACSM5, ACSS3, ACTL8, ACTR3C, ADAD1, AGO4, AKR1B15, AMHR2, ANGPTL3, ANKRD60, ANXA2R, AP5S1, APOA5, AQP10, ASPN, ATG101, ATP13A5, AVPR2, BAHD1, BIRC3, C10orf53, C11orf87, C16orf78,
C2orf78, C9, CCDC190, CCDC83, CCN3, CCR6, CD300E, CD79A, CDK4, CES4A, CFAP221, CGB2, CH25H, CHN1, CHRD, CHRM1, CLCC1, CLDN2, CLEC4G, COX6A2, CPA5, CPSF2, CRB1, CSAG3, CSTA,
CTTNBP2, CUL7, CYBB, CYP26B1, DEPDC5, DEPP1, DMTN, DNAH8, DNASE2B, DROSHA, EBI3, EDN3, EEF2K, EMCN, ERBB4, ERVW-1, EXOC8, FAM117B, FAM20C, FAM234A, FAM9B, FGF17, FRAS1, FREY1, FRMD6,
FZD5, GAA, GALNTL6, GAS2L1, GDF7, GH1, GIP, GJD2, GOLGA2, GPR52, GRIA2, GTF3C5, H2AC11, H3-7, H4C12, HDAC4, HELT, HLX, HNF4A, HSD17B1, HSF4, HSPA8, HTR3C, IL17REL, IL21R,
IRF5, IRX4, ITGAD, ITPRID1, IYD, JCHAIN, KCNC2, KCNJ16, KCNS2, KIRREL2, KLK15, KLRK1, KRTAP13-4, KTI12, LAMP3, LAMP5, LCT, LGI2, LHFPL7, LIF, LRRC73, LRRC8B, LRRN4CL, LTK, LY6G6C,
LYSMD4, MAGEB1, MAML1, MBOAT4, MEIG1, MGAT4D, MIA, MRPS27, MS4A18, MUC17, MUC5B, MUC6, MYOC, MYZAP, NEK11, NELL1, NLRP10, NOCT, NOTCH2NLB, NR2C2, NTSR2, NXF2, OAS1, OCM2, OR10G4,
OR3A3, OR51B5, OR56A4, OR5H2, OTOL1, PADI4, PALM2AKAP2, PCDHA2, PCDHA4, PCDHB1, PCDHB13, PCDHGA7, PCDHGB2, PDP2, PHF24, PIH1D1, PIP, PLG, PNLIPRP3, POF1B, POU4F1, POU5F1, PPP1R2C, PPY, PRB1,
PRICKLE4, PRKCE, PROX2, PROZ, PTCRA, PUSL1, QRICH2, REG1A, RELN, RGS18, RGS9, RHCE, RHOB, RLBP1, RNF148, RNF157, RNPEPL1, SAMD13, SAMD4A, SCN2B, SCNN1B, SCRT1, SDR39U1, SELPLG, SERPINB5,
SFRP4, SH3TC2, SHCBP1L, SHISA8, SHOC1, SLC10A6, SLC12A5, SLC15A3, SLC1A4, SLC30A2, SLC35F4, SLC50A1, SOSTDC1, SPATA31H1, SPEM1, SPTBN5, SSTR3, STRC, TAGAP, TCHH, TDRD9, TEX13D, TEX53, TFAP2B, TIGD3,
TIGIT, TM6SF1, TMEM191B, TMEM52B, TMTC3, TNFSF18, TRIM31, TSLIG1, TTC9B, TTI1, UBE2V1, UBQLN1, ULBP1, UROC1, VAV3, VPS33A, VWA3B, WFDC10A, YIPF7, ZC2HC1B, ZNF132, ZNF222, ZNF541, ZNF596, ZNF610,
ZNF611, ZNF646, ZNF705A, ZNF777, ZSCAN1

Silenced gene: PPP2R5E
